Organism: Homo sapiens
Source: CM4AI KOLF21J CRISPRi Gene Perturbation Atlas, Harmonizome

Up-regulated genes (232):
ABRA ADGRF5 ADRB1 AKR7L ANXA8 APOA2 ARL5C ASB14 ASGR2 ATP5MJ ATP6V0D2 B3GALT2 BARX2 BCL2L15 BMP5 BTNL8 C10orf105 C11orf42 CA7 CALHM4 CAPN8 CASQ1 CCNB3 CD274 CD36
CD79A CDCA7L CDCP2 CDH1 CEACAM16 CELF6 CERT1 CFAP74 CHN1 CHRDL2 CHRFAM7A CHRM4 CHSY3 CIDEC CLEC20A CNR2 CNRIP1 COL4A2 CPLX1 CR1 CRTAM CT55 CXCL13 CYP26B1 CYP3A43
CYP51A1 DCPS DEFB131A DEFB134 DHX33 DIO1 DNAJC5G DPH6 EEF1E1 ELOVL3 EMCN EMP1 ERV3-1-ZNF117 ESPNL EVPLL F7 FAM187B FAM199X FAM25G FBXO31 FBXO40 FGL1 FGR FITM1 FMO1
FOXD4L5 FOXE1 FOXE3 FXYD3 GFI1 GGH GK3 GNLY GPR35 GRIN3B H2BC17 H4C14 HEATR9 HLA-DQB2 HM13 HNRNPA3 HOXB1 IBSP IGFL2 IGLL1 IP6K3 ITPR1 ITPRIP JCHAIN JMJD7
KBTBD6 KCNA2 KCNK3 KCNK9 KLK11 LAMB4 LHFPL4 LIMS3 LOC124902694 LRIT3 LST1 LYLDT1 LYZL6 MAJIN MAOA MGAM2 MMP11 MOGAT3 MPV17 MS4A4A MTLN MYPN NAT16 NDST4 NEUROD2
NFAM1 NNMT NOP10 NPAS4 NPIPB9 NWD1 NXNL1 OGFOD1 OPRL1 OR10A6 OR1L4 OR1L6 OR4M2 OR9Q1 OVCH2 PAX5 PAX8 PCDHA2 PCDHA3 PCDHGB4 PDCD1LG2 PDIA6 PHACTR3 PHOSPHO1 PIGZ
PNPLA4 POU4F2 PPIA PPP2R1B PRDX6 PRG4 PRKCQ PRPS1 PSG8 PSMD6 PTK6 RAD50 RBP4 REEP6 RIIAD1 RNF224 ROPN1 RPEL1 RPL23 RPL23A RPL39 RPS15A RTN4IP1 RUNX3 S100P
SAA4 SAP18 SARS1 SCRT1 SEC11A SERPINE3 SHOX2 SIGLEC7 SLC25A2 SLC25A3 SLC35D3 SLC40A1 SLC46A3 SLC51B SLC6A17 SLCO1B1 SMCO1 SPATA31E1 SPATA31H1 SPATA4 SPDL1 SPMAP1 SPMIP11 SPMIP7 SPRN
SPTSSB ST14 TCP11X2 TDRD6 TEKT5 TENT5D TGM3 TGM6 TIGIT TM4SF1 TM4SF20 TMEM190 TMPRSS6 TNFAIP8L2-SCNM1 TPPP TPPP2 TPRX1 TRIM60 TRIM77 TUBA3D TUBB1 UQCR11 URI1 VPS52 VTN
XKRX YBX1 ZNF273 ZNF366 ZNF597 ZNF703 ZNF85

Silenced gene: ZNF318
